Organism: Homo sapiens
Source: Enrichr library LINCS L1000 CRISPR KO Consensus Sigs
Set type: genes differentially expressed after knockdown, knockout, mutation or overexpression of the named gene
Resource: https://maayanlab.cloud/sigcom-lincs/#/Download

Up-regulated or higher (243):
ACOT9, ACTN1, ADH1B, ADH5, ADPRM, AK4, AKAP12, ALDH1A3, AP1S2, APOC1, AQP9, AREG, ARG1, ARPC3, ATOX1, ATP5F1C, ATP6V1D, B2M, BAG2, BAZ1A, BCL2A1, BIRC3, BPHL, BPIFA1, BTG3,
C3, CALD1, CARHSP1, CCL20, CCNB1IP1, CCNG1, CCR7, CCT4, CD2, CD36, CD48, CD59, CDC42, CDC42SE1, CDKN1A, CETN2, CFB, CHCHD2, CHMP5, CLDN8, CNIH1, COG7, COPS2, COPS7A, COQ10B,
CREM, CST3, CSTA, CTTN, CXADR, CXCL13, CXCL2, CXCL8, CYB5R4, DCK, DCLRE1C, DDT, DEFB1, DEFB4A, DHRS9, DHTKD1, DLST, DNAJA3, DPH5, DYNLT1, EAF2, EAPP, EGR3, EIF3I, ERGIC2,
EXOSC4, F5, FABP5, FAM171A1, FGF13, FXYD3, FYB1, GCH1, GDF15, GEM, GEMIN6, GOLT1B, GPR171, GPRC5A, GPX1, GSTO1, GTF2H5, GYG1, GYPC, GZMA, GZMK, HACD1, HOPX, HSPA1A, HTR2B,
IFI27, IFNGR1, IKBKE, IL1RN, IL6ST, IMPA1, IRF8, IRS2, ISG20, ITK, KLRB1, KRT17, KRT7, KYNU, LAMC2, LBH, LCN2, LGALS2, LMO4, LTB, LTF, LXN, LY86, LYRM4, MAFF,
MAL, MAT2B, MCL1, ME2, MICA, MICAL2, MMP11, MMP7, MPHOSPH8, MRPL33, MRPL40, MRPL42, MRPS33, MRS2, MSMB, MT1E, MT1F, MT1G, MT1H, MT1HL1, MT1M, MT1X, MT2A, MUC5AC, MX2,
MYO1B, NAB1, NCOA4, NDUFAB1, NDUFB5, NEBL, NEK7, NMD3, NMI, NPIPB3, NR2F2, PHB2, PHF11, PHLDA2, PI3, PIP5K1A, PNO1, POLD4, PPP2R3C, PRNP, PSCA, PSMA5, RAB32, RAMP1, RARRES1,
RBMS1, REEP5, RELB, RGS10, RGS2, RGS4, RIPOR2, RPL14, RPL26L1, RPL36, RPS27L, RSL1D1, S100A2, S100A7, S100A9, S100P, SAR1B, SAT1, SELENOT, SELL, SERPINA1, SERPINA3, SERPINF1, SFRP1, SH3GLB1,
SINHCAF, SKAP2, SLC15A2, SLC25A46, SLC44A4, SLC6A14, SMPDL3A, SNX3, SORD, SP100, SP110, SPOCK2, STEAP1, STK17A, STN1, STOM, STX12, SUGCT, TACSTD2, TCN1, TFPI, TIGAR, TM4SF1, TMEM59, TNFAIP3,
TNFRSF10B, TNFSF10, TOX3, TRIB2, TRIM14, TSC22D1, TSNAX, TSPAN1, TSPAN31, UBFD1, UQCRH, USP15, ZFYVE21, ZMAT3, ZNF267, ZNF277, ZNF410, ZNF652

Down-regulated or lower (246):
RBM10, ELAC2, DDR2, TENM3, NDC80, OLFML2A, TPSB2, CHD4, RXYLT1, RAB8A, TECR, CHAC1, AGAP1, INSR, PTPRD, OLFM1, PAXIP1, GALNT10, CDA, SNX1, PAFAH1B1, TUBA4A, NRCAM, SCGB2A1, MFAP2,
ZSCAN18, HMGB1, RPA1, CBS, STC2, KIF20A, RAMP3, TNNI1, TMSB15A, FAM193A, SCGB2A2, IGFBP5, KLHL41, RCAN2, BMP2, RYR1, LGR4, CTSZ, SLC27A3, PLCXD1, HNRNPM, METRN, RXRA, TIMM17B, NTS,
TGFB1, ANGPTL2, NLGN4X, IFITM1, ACTC1, LPCAT1, SLIT2, AGRN, RPS4Y1, G0S2, RTN3, TMEM176B, LY6E, NDRG1, SCGN, IGFBP6, DEPTOR, ZIC1, SYNM, LMNB2, TNNC1, SMYD3, SUB1, CTNND1, GUSB,
SSBP2, CACNA2D2, TPSAB1, FZD2, ESPL1, RTN2, TARDBP, CBX5, PELI1, MAP7, PRPF8, IMPA2, CALR, PBX3, SDHA, GABRE, ASS1, ACKR3, GPSM2, FST, TLN1, P3H2, FBXO11, ARMCX2, KCNK3,
ELN, MMP2, ARHGEF40, SCGB1D2, HNRNPA2B1, AUTS2, PLCB3, EHD2, ATP1A2, HNRNPH3, HTATSF1, DLK1, ACTA1, PFKM, MB, EFNB2, CRISP3, SELENOP, SUPV3L1, PVALB, LUC7L3, PDGFD, OLFML2B, HMGN3, USP22,
RNASE1, MYL2, CKAP4, KANK2, NUCB1, PFKFB3, BUB1B, CPB1, SAMSN1, TUFT1, PLPP3, MGLL, MATN2, EPS8L2, CIT, NID2, TCEA2, TTN, TCF7L1, NTRK2, CHI3L1, JAG2, NOTCH1, TNNT1, HMGN5,
BCAT2, PLXND1, SLC7A5, PRRC2A, PAN2, DGCR8, SIRT3, COL1A2, CLIP2, ANKRD11, HNRNPA3, CKM, EXT1, HSPA9, TCF4, TLE2, BCAM, DDX3Y, BGN, PWWP3A, SLC3A1, BRD4, ZZEF1, FGFR3, SERPING1,
ACADVL, HYOU1, FBLN2, PTP4A3, PIAS3, LIMCH1, KDM5D, OLFM4, PRUNE2, TRIB3, MTRR, EIF1AY, ZNF423, EPHX1, KIF15, ISYNA1, SLC29A1, PNPLA6, DNMT1, NES, VTCN1, PRODH, KIF11, COL3A1, ZMIZ1,
XYLT1, KRAS, RAD21, THOC6, VEGFA, PMM2, C1QB, CALCA, HNRNPR, ZNF329, NBPF10, TOP2A, SKP2, EIF3A, PMP22, SPINT2, FAM110B, DACH1, TIMM22, PIGT, TSPAN12, RHOBTB3, AURKB, FBXO21, KIAA0930,
MYL1, NOVA1, SELENBP1, NEFH, MLEC, TENT4A, GRIA2, ABCA2, PLEKHM1, RCBTB2, ATP2A2, ATP2A3, CD40, NECTIN3, NSD2, TUBB4B, HMG20B, FOXM1, FBXL7, ICMT, PSMD2

Set: CXORF65
